Organism: Homo sapiens
Source: Harmonizome dataset CM4AI KOLF21J CRISPRi Gene Perturbation Atlas
Set type: gene perturbation
Association: gene-gene perturbation associations by differential expression of gene A following perturbation of gene B
Measurement: gene expression by RNA-seq

Increased expression (258):
NDUFS7, DUXB, KNG1, SLC46A3, TRIM10, EPPIN, HES5, HES4, UPB1, KCNJ8, PTH2, RXFP1, WDR87, FAM167B, USH1G, TALDO1, TSSK4, XPNPEP2, FAM90A26, FOXQ1, RNF17, INHBC, SOX1, SRMS, PAX6,
LYVE1, TCL1A, DLL4, GNG13, NPIPA7, TRPC5OS, MYO1G, CPLX3, ASGR2, MPP4, GAD2, SPAG8, OR7A17, SLC28A2, GUCY2D, SSMEM1, MEI1, LRG1, XCL1, FAM86B2, TRIM74, TRIM77, GFI1, BIRC3, PLIN1,
TLDC2, LRTM3, RNF227, AJM1, LORICRIN, PCDHGA9, OR10H1, YIPF7, SCEL, SLC1A7, GIPR, OR1C1, CFAP141, DIPK1C, CATSPERZ, SPMIP2, CIMIP2C, WASH8P, ADAMTSL4-AS2, CIMAP1D, CTXND1, H4C14, RHEX, EZHIP, MUCL3,
MYEOV, MYPN, HTR3C, DAO, CCR6, FAM43B, CHRD, DMP1, RHOXF2, RPS11, KLHL33, ATP13A4, PVRIG, SLC22A25, UROC1, PIWIL1, PARVG, C4orf50, SDR16C5, TUBA4B, CNTN6, IL16, PXDC1, GPR85, TIMD4,
MTMR11, ERAS, BTNL9, MAB21L3, TRIM58, ENTPD3, PRND, ACSM1, ABHD1, PTGDR, C22orf42, LMOD2, TBC1D21, SERPINA5, STMND1, DHH, EPX, PPEF2, GPBAR1, LRRC74B, SERINC4, FAM177B, KCNC2, CXCR6, TNN,
CPSF4L, GLOD5, RTBDN, CSTA, LRTM2, LCN2, SUPT20HL2, CNTF, MRGPRE, MAP3K19, CALHM2, DUSP26, DES, KRT17, TPSB2, CLCA1, ASAH2, CFB, LAMB4, ADAM18, CXorf58, TRAF3IP3, IL17C, CD33, KRTAP13-4,
TEX26, SLC17A7, OR5A1, GOLGA8N, PODN, RIIAD1, LPCAT1, LY6G6C, PHACTR3, ADCY4, MYADML2, LGALS14, GRAPL, CTSS, CD80, TRPM8, PLA2G12B, CETP, FGR, SLC22A23, PRTN3, ADGRD1, IFNE, OR13G1, ALDH3A1,
ZNF493, TIPE2, PPP1R1B, AHNAK2, CRIP3, POLR1B, PRKCQ, DAB2IP, CCDC68, GPX4, TEX30, ENHO, SPINK5, GOLGA6L9, PSMB4, GBA1, SPIN2A, SLC9C1, CAND1, HDAC2, NUP58, GID4, LMBR1L, TEX261, DPPA3,
GABRB1, RASGRP2, LRP1, GLRA2, COL4A3, WWTR1, CTSD, KCNH2, DDR2, GLYCTK, RAB30, POLD1, PCMT1, GPR137, TXNDC12, RALBP1, SLMAP, RTRAF, VIM, GRIA1, TAC1, PSMC3, DBF4, MTBP, CLHC1,
NDUFB3, DIMT1, SENP8, BBIP1, TMEM184B, FAM50A, TMUB1, NDUFA11, UFM1, NDUFB5, RPL29, SNX5, LSM4, MAP3K8, TM9SF3, TAB3, H3-3A, TOM1L1, SCAF1, TRDN, TAFAZZIN, SCAMP2, RBM14, EIF2B2, NDN,
LY75, EIF4A1, IL23A, ZC3HAV1L, ZNF792, KBTBD12, KDM4C, SOCS5

Decreased expression (130):
TRIM72, SDHB, JMY, SCARA5, SPDYE6, ADIRF, CPED1, DDX47, CMTM8, IL15RA, SPTBN5, PCDHB10, PANX2, ATP8B4, PSTPIP1, H2BC7, HCST, SHISA7, SLCO1B1, KYNU, SSTR5, LRRIQ4, BMP8B, CYP26A1, ZNF804B,
RASSF10, PDE6C, ERVFRD-1, CEBPA, AQP4, TEKT5, ZNF441, MDGA1, IRF2-DT, SCART1, RAB36, KAT14, ACSBG2, BATF3, TMOD4, ITPRID1, ANKFN1, GET4, OSCP1, NOP10, OVOL1, GTF2A1L, TLR3, ULBP3, AMN1,
SAXO6, VPS54, CCDC12, ZNF284, TNFAIP6, TULP1, SLC30A8, HJURP, KLHL32, DNAJB7, STK38, AGTPBP1, GK5, CHMP1A, ZKSCAN8, WTAP, SLC35B1, PTPN23, BBX, SAP130, CCDC39, POLR2J2, GPR34, ADRA2B, FGD1,
TTYH2, CST6, PCDH17, YIPF4, SPATA12, ZC3H12A, CATSPERG, FAM120B, ZKSCAN4, GTF2E1, SYNC, SLC29A1, RESF1, ARCN1, VSNL1, PHKG2, DENR, SFT2D2, LAMP1, UNC5A, HMG20B, PRICKLE1, RBM33, GAS2L3, NPY1R,
LMCD1, GRAMD1B, ARID4B, EDA2R, IFI30, POMT1, MAML1, ATG4D, ADAMTS12, FUT4, RAD54L2, JUNB, C9orf78, TPCN1, PATL2, ARG1, CYP4Z1, TMEM132A, SRRM5, RFX8, PIK3AP1, TMEM250, GUCA1B, RNF2, SPARCL1,
DNA2, RAVER2, RPLP0, RBM6, PTN

Gene list: SAMHD1
SAM domain and HD domain 1. This gene may play a role in regulation of the innate immune response. The encoded protein is upregulated in response to viral infection and may be involved in mediation of tumor necrosis factor-alpha proinflammatory responses. Mutations in this gene have been associated with Aicardi-Goutieres syndrome. [provided by RefSeq, Mar 2010] (NCBI Entrez Gene Database, 25939)
